Organism: Mus musculus
Source: Enrichr library RNAseq Automatic GEO Signatures Mouse
Set type: genes differentially expressed between conditions of a GEO RNA-seq study

Up-regulated or higher (250):
1600014C10Rik, Aatk, Abcd2, Abcg1, Abhd17c, Abhd5, Abr, Acaa1b, Acox1, Acox3, Acp5, Acvr1b, Adcy3, Adipor2, Afap1, AIM1, Ak8, Alas1, Aldoa, Aldoc, Mak, Amz1, Anxa1, Anxa2, Aprt,
Atp10a, Atp6v0d2, Atxn10, Baz1a, Bcar3, Bcl2a1d, Bhlhe41, Bmx, Bst1, Bub1b, Bzw2, C2cd2l, Ca4, Camk2d, Capn1, Card11, Ccdc80, Ccdc86, Ccnd2, Cd101, Cd2, Cd200r4, Cd274, Cd300lf, Cd44,
Cdc42ep3, Cdh1, Cdk2ap2, Chp1, Chpf, Ciao2a, Cib2, Cideb, Cidec, Cish, Clec16a, Clec4n, Clec7a, Clmn, Cpne5, Cracd, Csf2rb, Ctsk, Cx3cl1, Cyb561a3, Cyp4f16, Def6, Dgat2, Dhrs7b, Dmxl2,
Dock5, Ear1, Ech1, Eci2, Emilin1, Enpp1, Entrep1, Evl, F10, F7, Fabp1, Fabp4, Fabp5, Fam217b, Fam89a, Flt1, Flvcr2, Fpr1, Fpr2, Gal, Galns, Galnt6, Gcnt2, Gde1, Glipr2,
Gm4294, Gmds, Gmpr, Golm1, Gpat3, Gpcpd1, Gpr55, Gramd4, Gsap, Gsto1, Gsr, Gyg1, Hcar2, Hebp1, Hmgn2, Hsd3b7, Hspa12a, Htr2c, Hvcn1, I830077J02Rik, Il18, Il1rn, Iqsec1, Itgad, Itgax,
Kazald1, Kcna3, Kcnn3, Kctd12b, Klhdc4, Klhl25, Krt19, Krt79, Kynu, L1cam, Lepr, Lipf, Lmo4, Lpin1, Lrp12, Lrp4, Lrrfip1, Lsr, Ly75, Lyrm4, Mapkapk3, Marveld2, Matn2, Mcam, Mccc2,
Mcemp1, Mcoln3, Megf9, Mgll, Mgst1, Mgst3, Mical1, Mmp19, Mpc1, Msrb1, Mtmr7, Mvd, Myo6, Nceh1, Nedd9, Net1, Nhsl3, Nln, Nlrx1, Ear2, Nt5e, Olr1, P2ry14, P2ry2, Pag1,
Parvg, Patj, Perp, Plcb1, Plcb2, Pld3, Plekhg1, Plet1, Plscr1, Pnpla7, Pparg, Ppp1r12b, Prom1, Prr5l, Psen2, Ptgfrn, Ptpn12, Pxmp4, Pygl, Qsox1, Rab11fip1, Rexo2, Rhof, Rims3, Rrm2,
Rufy4, Runx2, S100a11, Sec14l2, Sema3e, Septin9, Serpinb1a, Sgms2, Spp1, Sh2d1b1, Sh3bgrl2, Siglecf, Slc15a3, Slc39a14, Slc39a2, Slc66a3, Slc6a4, Slc9a4, Slc9a7, Slpi, Snx1, Snx10, Sort1, Spint1, Svil,
Syn1, Taldo1, Tbc1d2, Tc2n, Tcf7l2, Tfec, Tgm2, Tmem154, Tmem216, Tmem268, Tnfaip2, Tnfrsf26, Trem1, Trpv2, Ttyh2, Tuba4a, Uck2, Unc119, Vdr, Vstm2a, Wfdc10, Wwtr1, Xrcc5, Zfp1008, Zfp125

Down-regulated or lower (250):
AB124611, Abca9, Abcb1b, Acer3, Adam15, Adam19, Adgre4, Adgre5, Adgrg6, Aif1, Akt3, Aldh7a1, Ank, Aoah, Apoe, Arap1, Arhgap10, Arhgef10l, Arrb1, Atf3, B4galt6, Baiap2, Bin1, Blnk, Bmp2,
C1qa, C1qb, C1qc, C3ar1, C4b, C6, Castor2, Cbr2, Ccl12, Ccl2, Ccl4, Ccl7, Ccl9, Ccn1, Ccnd1, Ccr2, Ccr5, Cd163, Cd300ld3, Cd300ld4, Cd300ld5, Cd37, Cd38, Cd40, Cd83,
Cd86, Cfh, Chp2, Ciita, Ckb, Clec10a, Clec4a1, Clstn1, Cmah, Cmklr1, Colec12, Csf1r, Cxcl13, Cxcl16, Cysltr1, Dok2, Dpysl3, Ecm1, Ednrb, Egr1, Eng, Ephx1, Epsti1, Etv3, Etv5,
F13a1, Fads1, Fam43a, Fchsd2, Fcna, Fcrl2, Fez2, Fgd2, Fgl2, Flnb, Folr2, Frmd4b, Frmd6, Fxyd2, Fyb1, Gas6, Gas7, Gatm, Gbp3, Gimap6, Gng12, Gpr132, Gpr34, Gpr65, Gvin4,
H2-Aa, H2-Ab1, H2-Eb1, Hba-a1, Hba-a2, Hbb-bs, Hbb-bt, Hdac9, Hivep2, Hpgd, Hpgds, Hspa1a, Ier3, Ifi203, Ifi204, Ifi209, Ifi211, Ifi27l2a, Ifitm2, Ifitm3, Igf1, Igfbp4, Ighm, Irf4, Irf7,
Itgam, Itsn1, Kank2, Klf2, Lacc1, Lbh, Lbr, Lifr, Limd2, Lpcat1, Lrp6, Lrrc25, Ly86, Lyl1, Lyve1, Maf, Mafb, Man1a, Marcks, Marcksl1, Mef2c, Mfsd6, Mgl2, Mmp9, Ms4a6b,
Ms4a7, Msr1, Mtmr12, Myh10, Myo5a, Nacc2, Nav1, Neurl3, Nfatc2, Nfkbiz, Nfxl1, Nid2, Ninj1, Ophn1, Pde2a, Peak1, Pf4, Pid1, Pitpnc1, Pla2g2d, Pla2g7, Plbd1, Plekho1, Plk2, Pltp,
Pou2f2, Ppp1r15a, Prkcb, Psd3, Ptafr, Ptgs1, Ptgs2, Ptpn18, Ptprj, Ptpro, Pmp22, Rab11fip5, Raph1, Rasa4, Rasgrp3, Rassf2, Rbpj, Rcn3, Rcsd1, Rell1, Rere, Retnla, Rgs10, Ripor2, Rnf145,
Rnf150, Rnf213, S1pr1, Sash1, Scamp5, Sdc4, Sec14l1, Sesn1, Sestd1, Sh3pxd2a, Sipa1l2, Slamf7, Slc11a1, Slc15a2, Slc28a2, Slc9a9, Slfn5, Slfn8, Smagp, Snx8, Socs3, Xdh, Spred1, St3gal6, Stab1,
Stard8, Tagap, Tbc1d8, Tcf4, Tcim, Tfrc, Tifa, Timd4, Timp2, Tln2, Tmem176a, Tmem176b, Tmem37, Tns3, Tpcn1, Tspan3, Tubb2a, Tut4, Vcam1, Vcl, Vsig4, Wfdc17, Wwp1, Zcchc24, Zfp36l1

Gene set: Nerve-Associated Lung-Resident Interstitial Bulk-Seq GSE146681 1
Study: GSE146681
